Gene list: IU1
Species: Homo sapiens
Database: Enrichr library Proteomics Drug Atlas 2023
Set type: proteins whose abundance changes after treatment with a compound
Resource: https://www.nature.com/articles/s41587-022-01539-0

Up-regulated or higher (145):
- ACSL6 (acyl-CoA synthetase long chain family member 6)
- ANKRD26 (ankyrin repeat domain 26)
- ARID5B (AT-rich interaction domain 5B)
- ARL15 (ARF like GTPase 15)
- ARL6IP1 (ARL6 interacting reticulophagy regulator 1)
- ATP13A2 (ATPase cation transporting 13A2)
- ATP5F1E (ATP synthase F1 subunit epsilon)
- ATXN1 (ataxin 1)
- B2M (beta-2-microglobulin)
- BRD7 (bromodomain containing 7)
- BRI3BP (BRI3 binding protein)
- BRWD1 (bromodomain and WD repeat domain containing 1)
- CELSR2 (cadherin EGF LAG seven-pass G-type receptor 2)
- CHURC1 (churchill domain containing 1)
- COA4 (cytochrome c oxidase assembly factor 4 homolog)
- COA6 (cytochrome c oxidase assembly factor 6)
- COL6A3 (collagen type VI alpha 3 chain)
- CRY1 (cryptochrome circadian regulator 1)
- DAAM1 (dishevelled associated activator of morphogenesis 1)
- DNAH5 (dynein axonemal heavy chain 5)
- DNAL4 (dynein axonemal light chain 4)
- DRC9 (dynein regulatory complex subunit 9)
- E2F1 (E2F transcription factor 1)
- ELK3 (ETS transcription factor ELK3)
- ELP5 (elongator acetyltransferase complex subunit 5)
- ENTPD7 (ectonucleoside triphosphate diphosphohydrolase 7)
- ERCC1 (ERCC excision repair 1, endonuclease non-catalytic subunit)
- ERRFI1 (ERBB receptor feedback inhibitor 1)
- F3 (coagulation factor III, tissue factor)
- FADD (Fas associated via death domain)
- FAIM (Fas apoptotic inhibitory molecule)
- FAM124A (family with sequence similarity 124 member A)
- FAM135A (family with sequence similarity 135 member A)
- FAM161A (FAM161 centrosomal protein A)
- FANCM (FA complementation group M)
- FKBP1A (FKBP prolyl isomerase 1A)
- FOSL1 (FOS like 1, AP-1 transcription factor subunit)
- FXR1 (FMR1 autosomal homolog 1)
- G2E3 (G2/M-phase specific E3 ubiquitin protein ligase)
- GEMIN7 (gem nuclear organelle associated protein 7)
- GLCCI1 (glucocorticoid induced 1)
- GPBP1L1 (GC-rich promoter binding protein 1 like 1)
- H1-2 (H1.2 linker histone, cluster member)
- HCFC2 (host cell factor C2)
- HECA (HECA ribonucleoprotein granule regulator)
- HHEX (hematopoietically expressed homeobox)
- HNRNPA1 (heterogeneous nuclear ribonucleoprotein A1)
- HOXB9 (homeobox B9)
- IER3IP1 (immediate early response 3 interacting protein 1)
- IFIH1 (interferon induced with helicase C domain 1)
- IGSF8 (immunoglobulin superfamily member 8)
- IL17RB (interleukin 17 receptor B)
- IQCB1 (IQ motif containing B1)
- IRF5 (interferon regulatory factor 5)
- KIAA0753 (KIAA0753)
- KRT222 (keratin 222)
- LCORL (ligand dependent nuclear receptor corepressor like)
- LIPT1 (lipoyltransferase 1)
- LRRFIP1 (LRR binding FLII interacting protein 1)
- LSM10 (LSM10, U7 small nuclear RNA associated)
- LZTS1 (leucine zipper tumor suppressor 1)
- MAP3K2 (mitogen-activated protein kinase kinase kinase 2)
- MCM9 (minichromosome maintenance 9 homologous recombination repair factor)
- MCPH1 (microcephalin 1)
- MKS1 (MKS transition zone complex subunit 1)
- MPHOSPH9 (M-phase phosphoprotein 9)
- MR1 (major histocompatibility complex, class I-related)
- MSANTD4 (Myb/SANT DNA binding domain containing 4 with coiled-coils)
- MSX1 (msh homeobox 1)
- MTMR4 (myotubularin related protein 4)
- MVB12B (multivesicular body subunit 12B)
- MYH15 (myosin heavy chain 15)
- MZT2B (mitotic spindle organizing protein 2B)
- NAB1 (NGFI-A binding protein 1)
- NCOA1 (nuclear receptor coactivator 1)
- NECTIN3 (nectin cell adhesion molecule 3)
- NFIX (nuclear factor I X)
- NKAP (NFKB activating protein)
- NOVA2 (NOVA alternative splicing regulator 2)
- OTX1 (orthodenticle homeobox 1)
- PACS2 (phosphofurin acidic cluster sorting protein 2)
- PAFAH1B2 (platelet activating factor acetylhydrolase 1b catalytic subunit 2)
- PAH (phenylalanine hydroxylase)
- PDIA4 (protein disulfide isomerase family A member 4)
- PKHD1L1 (PKHD1 like 1)
- PMPCA (peptidase, mitochondrial processing subunit alpha)
- PPIE (peptidylprolyl isomerase E)
- PPP1R14B (protein phosphatase 1 regulatory inhibitor subunit 14B)
- PRR14L (proline rich 14 like)
- PSMD11 (proteasome 26S subunit, non-ATPase 11)
- PTPRD (protein tyrosine phosphatase receptor type D)
- PTTG1IP (PTTG1 interacting protein)
- PUM2 (pumilio RNA binding family member 2)
- RAB3IL1 (RAB3A interacting protein like 1)
- RAD18 (RAD18 E3 ubiquitin protein ligase)
- RASSF3 (Ras association domain family member 3)
- RBM4B (RNA binding motif protein 4B)
- RCAN1 (regulator of calcineurin 1)
- RERE (arginine-glutamic acid dipeptide repeats)
- RGN (regucalcin)
- RHBDF1 (rhomboid 5 homolog 1)
- RPL37 (ribosomal protein L37)
- RPP25 (ribonuclease P/MRP subunit p25)
- RUBCN (rubicon autophagy regulator)
- S100A4 (S100 calcium binding protein A4)
- SASH1 (SAM and SH3 domain containing 1)
- SBNO2 (strawberry notch homolog 2)
- SDF2 (stromal cell derived factor 2)
- SINHCAF (SIN3-HDAC complex associated factor)
- SLC12A8 (solute carrier family 12 member 8)
- SLC41A3 (solute carrier family 41 member 3)
- SLC4A11 (solute carrier family 4 member 11)
- SLC71A2 (solute carrier family 71 member 2)
- SMOX (spermine oxidase)
- SNX33 (sorting nexin 33)
- SOX4 (SRY-box transcription factor 4)
- SP110 (SP110 nuclear body protein)
- SPIRE2 (spire type actin nucleation factor 2)
- SPTA1 (spectrin alpha, erythrocytic 1)
- SRGAP3 (SLIT-ROBO Rho GTPase activating protein 3)
- SS18L1 (SS18L1 subunit of BAF chromatin remodeling complex)
- SSNA1 (SS nuclear autoantigen 1)
- SYN2 (synapsin II)
- TBC1D30 (TBC1 domain family member 30)
- TEN1 (TEN1 subunit of CST complex)
- TENT2 (terminal nucleotidyltransferase 2)
- TMC4 (transmembrane channel like 4)
- TMEM200A (transmembrane protein 200A)
- TMEM39B (transmembrane protein 39B)
- TPM4 (tropomyosin 4)
- TRDMT1 (tRNA aspartic acid methyltransferase 1)
- TREX1 (three prime repair exonuclease 1)
- TRIB3 (tribbles pseudokinase 3)
- TTLL4 (tubulin tyrosine ligase like 4)
- TWSG1 (twisted gastrulation BMP signaling modulator 1)
- TYW2 (tRNA wybutosine-synthesizing protein 2)
- VPS72 (vacuolar protein sorting 72 homolog)
- WDFY2 (WD repeat and FYVE domain containing 2)
- ZFP64 (ZFP64 zinc finger protein)
- ZFYVE26 (zinc finger FYVE-type containing 26)
- ZKSCAN4 (zinc finger with KRAB and SCAN domains 4)
- ZNF395 (zinc finger protein 395)
- ZNF444 (zinc finger protein 444)
- ZNF496 (zinc finger protein 496)
- ZNF711 (ZFX family zinc finger ZNF711)

Down-regulated or lower (145):
- ABCA13 (ATP binding cassette subfamily A member 13)
- ABCB8 (ATP binding cassette subfamily B member 8)
- ABCC9 (ATP binding cassette subfamily C member 9)
- ABHD3 (abhydrolase domain containing 3, phospholipase)
- ABHD5 (abhydrolase domain containing 5, lysophosphatidic acid acyltransferase)
- ABRAXAS1 (abraxas 1, BRCA1 A complex subunit)
- ACE (angiotensin I converting enzyme)
- ADAMTS7 (ADAM metallopeptidase with thrombospondin type 1 motif 7)
- ADIRF (adipogenesis regulatory factor)
- AGAP1 (ArfGAP with GTPase domain, ankyrin repeat and PH domain 1)
- ALDOC (aldolase, fructose-bisphosphate C)
- AMOT (angiomotin)
- ANGPTL4 (angiopoietin like 4)
- APOB (apolipoprotein B)
- ASXL2 (ASXL transcriptional regulator 2)
- BAHCC1 (BAH domain and coiled-coil containing 1)
- BAIAP2 (BAR/IMD domain containing adaptor protein 2)
- BBS10 (Bardet-Biedl syndrome 10)
- BID (BH3 interacting domain death agonist)
- BTBD3 (BTB domain containing 3)
- C5 (complement C5)
- CABLES2 (Cdk5 and Abl enzyme substrate 2)
- CCDC66 (coiled-coil domain containing 66)
- CCDC90B (coiled-coil domain containing 90B)
- CKM (creatine kinase, M-type)
- CLIC3 (CLIC family member 3)
- COQ4 (coenzyme Q4)
- COXFA4 (cytochrome c oxidase associated subunit FA4)
- CPAP (centrosome assembly and centriole elongation protein)
- CRELD1 (CRELD disulfide isomerase 1)
- CTNND2 (catenin delta 2)
- CTSL (cathepsin L)
- CUTA (cutA divalent cation tolerance homolog)
- CYP1A1 (cytochrome P450 family 1 subfamily A member 1)
- CYP20A1 (cytochrome P450 family 20 subfamily A member 1)
- DCAF6 (DDB1 and CUL4 associated factor 6)
- DMWD (DM1 locus, WD repeat containing)
- DNAH12 (dynein axonemal heavy chain 12)
- DNAJB9 (DnaJ heat shock protein family (Hsp40) member B9)
- DNAJC25 (DnaJ heat shock protein family (Hsp40) member C25)
- DOLK (dolichol kinase)
- DOLPP1 (dolichyldiphosphatase 1)
- EEF1AKMT1 (EEF1A lysine methyltransferase 1)
- ELFN1 (extracellular leucine rich repeat and fibronectin type III domain containing 1)
- EMC4 (ER membrane protein complex subunit 4)
- EPB41L1 (erythrocyte membrane protein band 4.1 like 1)
- FAM110A (family with sequence similarity 110 member A)
- FAM193A (family with sequence similarity 193 member A)
- FAM8A1 (family with sequence similarity 8 member A1)
- FASTK (Fas activated serine/threonine kinase)
- FAT4 (FAT atypical cadherin 4)
- FBF1 (Fas binding factor 1)
- FBXL20 (F-box and leucine rich repeat protein 20)
- FBXL8 (F-box and leucine rich repeat protein 8)
- FBXO31 (F-box protein 31)
- FOXO1 (forkhead box O1)
- FRMPD3 (FERM and PDZ domain containing 3)
- FTH1 (ferritin heavy chain 1)
- FTL (ferritin light chain)
- GGT7 (gamma-glutamyltransferase 7)
- GLRX (glutaredoxin)
- GON7 (GON7 subunit of KEOPS complex)
- GPHN (gephyrin)
- HIVEP2 (HIVEP zinc finger 2)
- HM13 (histocompatibility minor 13)
- HMCN1 (hemicentin 1)
- JAK2 (Janus kinase 2)
- KHDRBS3 (KH RNA binding domain containing, signal transduction associated 3)
- KYAT1 (kynurenine aminotransferase 1)
- LAMA3 (laminin subunit alpha 3)
- LMCD1 (LIM and cysteine rich domains 1)
- LRP10 (LDL receptor related protein 10)
- LRP11 (LDL receptor related protein 11)
- MAN2C1 (mannosidase alpha class 2C member 1)
- METRN (meteorin, glial cell differentiation regulator)
- METTL22 (methyltransferase 22, Kin17 lysine)
- MGAT4B (alpha-1,3-mannosyl-glycoprotein 4-beta-N-acetylglucosaminyltransferase B)
- MIEN1 (migration and invasion enhancer 1)
- MISP3 (MISP family member 3)
- MTG1 (mitochondrial ribosome associated GTPase 1)
- MTSS2 (MTSS I-BAR domain containing 2)
- MYL9 (myosin light chain 9)
- NAPEPLD (N-acyl phosphatidylethanolamine phospholipase D)
- NDUFAB1 (NADH:ubiquinone oxidoreductase subunit AB1)
- NIPA2 (NIPA magnesium transporter 2)
- NKTR (natural killer cell triggering receptor)
- OTULIN (OTU deubiquitinase with linear linkage specificity)
- OTULINL (OTU deubiquitinase with linear linkage specificity like)
- PALM (paralemmin)
- PCSK6 (proprotein convertase subtilisin/kexin type 6)
- PCYOX1L (prenylcysteine oxidase 1 like)
- PDP2 (pyruvate dehydrogenase phosphatase catalytic subunit 2)
- PLA2G4B (phospholipase A2 group IVB)
- PLCL2 (phospholipase C like 2)
- PLIN2 (perilipin 2)
- PLPP3 (phospholipid phosphatase 3)
- PLXNA3 (plexin A3)
- PLXNB1 (plexin B1)
- POLR3H (RNA polymerase III subunit H)
- PPARGC1B (PPARG coactivator 1 beta)
- PPP2R5C (protein phosphatase 2 regulatory subunit B'gamma)
- PUSL1 (pseudouridine synthase like 1)
- RALGAPA2 (Ral GTPase activating protein catalytic subunit alpha 2)
- RANBP17 (RAN binding protein 17)
- RETREG2 (reticulophagy regulator family member 2)
- RNASEH2C (ribonuclease H2 subunit C)
- RPGRIP1L (RPGRIP1 like)
- SAYSD1 (SAYSVFN motif domain containing 1)
- SBSN (suprabasin)
- SERBP1 (SERPINE1 mRNA binding protein 1)
- SFT2D3 (SFT2 domain containing 3)
- SFXN5 (sideroflexin 5)
- SGSH (N-sulfoglucosamine sulfohydrolase)
- SH2B3 (SH2B adaptor protein 3)
- SIGIRR (single Ig and TIR domain containing)
- SIRT3 (sirtuin 3)
- SLC27A3 (solute carrier family 27 member 3)
- SLC67A1 (solute carrier family 67 member 1)
- SNAPC2 (small nuclear RNA activating complex polypeptide 2)
- SNX13 (sorting nexin 13)
- SYNE1 (spectrin repeat containing nuclear envelope protein 1)
- SYNE4 (spectrin repeat containing nuclear envelope family member 4)
- TAMM41 (TAM41 mitochondrial translocator assembly and maintenance homolog)
- TICAM1 (TIR domain containing adaptor molecule 1)
- TIMP2 (TIMP metallopeptidase inhibitor 2)
- TLL2 (tolloid like 2)
- TM7SF2 (transmembrane 7 superfamily member 2)
- TMEM160 (transmembrane protein 160)
- TMEM39A (transmembrane protein 39A)
- TMTC2 (transmembrane O-mannosyltransferase targeting cadherins 2)
- TOMM5 (translocase of outer mitochondrial membrane 5)
- TTYH2 (tweety family member 2)
- UQCRH (ubiquinol-cytochrome c reductase hinge protein)
- USP30 (ubiquitin specific peptidase 30)
- WIPI1 (WD repeat domain, phosphoinositide interacting 1)
- YIF1A (Yip1 interacting factor homolog A, membrane trafficking protein)
- ZBTB3 (zinc finger and BTB domain containing 3)
- ZDHHC18 (zDHHC palmitoyltransferase 18)
- ZG16B (zymogen granule protein 16B)
- ZHX2 (zinc fingers and homeoboxes 2)
- ZNF28 (zinc finger protein 28)
- ZNF324 (zinc finger protein 324)
- ZNF525 (zinc finger protein 525)
- ZNF564 (zinc finger protein 564)
- ZNF669 (zinc finger protein 669)
